Gene list: Characterization Interferon Hepatic Hepatitis GSE67848 1
Species: Homo sapiens
Database: Enrichr library RNAseq Automatic GEO Signatures Human
Study: GSE67848
Set type: genes differentially expressed between conditions of a GEO RNA-seq study

Up-regulated or higher (250):
KLHL35, ENHO, PARP10, SCLT1, GBP4, ZNF296, SLC8A1, HSH2D, SYNGAP1, AC109486.1, XAF1, DCP1A, RNF31, OAS2, CTC-359D24.3, AZI2, ZNF8-ERVK3-1, IFIT5, NBN, IFIT3, PARP12, GNB4, ENTREP3, CASP7, RP11-274B21.4,
LY6E, ADPRS, MLKL, SAMHD1, IFI44L, TMEM120B, ECPAS, ZNF827, ABHD11, CCDC85A, SOCS1, IRF7, PCIF1, TTC34, FYTTD1, SYNJ2, TRIP6, GPRASP3, LGALS9, ENAH, RBM43, EEF1A1P1, RPL13AP5, STAT2, AC009950.1,
ANKRD36, RNF213, TRIM26, FAT3, LRIT3, RP11-468E2.4, ISG15, PSMB8, DGKE, SAMD9L, ADAR, APOBEC3G, ARG2, FAM76A, LAP3, DTX3L, TRPS1, CARINH, IFITM3, IFI6, FO538757.1, PAWR, PPM1K, PRMT7, EML4,
OAS3, PSME2, SEMA5B, TRIM14, DDX60L, ANKFY1, RASSF2, NMI, LGMN, MAP3K4, MAP2K6, GRIA3, TDRD7, MBL1P, HES4, CMPK2, SAG, ENO3, IGFBP4, CHMP5, AFG3L1P, ABHD16B, RIC3, RP11-22B23.1, TAP2,
FMR1, RP11-274B21.1, EPSTI1, MBOAT1, SP110, HELZ2, DLL1, USP18, TLK2, TRIM21, SLC38A5, CH17-12M21.1, RRN3P3, PHF19, AMOTL1, BATF2, IFI35, STYK1, NLRC5, ATP6V0D2, DDX60, LRATD2, SLFN5, HDX, HERC6,
SAMD9, APOL3, UNC93B1, RAB19, IFI27, IRF1, CNP, SLC29A1, ZNF445, ZNF107, BST2, CUEDC1, SGTB, B3GNT7, RBM11, ZFP36L2, ZC3HAV1, WASH6P, SCLY, PXK, UBE2L6, CUL4B, PCDH7, SCRN1, ZBTB33,
RP11-274B21.2, TRIM25, CCNL1, SHFL, PCSK4, REC8, RP9P, PARP14, BLZF1, CMTR1, EMC9, GTPBP2, TRIM34, DCLRE1C, OAS1, GTPBP1, RSAD2, CLMP, PARP9, RUSC1, IFI44, RP11-309L24.4, TMSB4X, RUFY3, TRIM69,
IFIT1, ARRDC3, STAG3L4, RIGI, MYD88, TRIM22, ALDH16A1, SPTBN2, RASGRP3, RP11-274B21.3, XXBAC-BPG246D15.9, AMZ2P1, IFI16, RCOR1, PML, SNHG32, SLC15A3, EIF2AK2, AL023806.1, ZCCHC2, CXorf38, EXOC3L1, SLFN12, WNT2B, TRIM5,
SRGAP1, VSIG10L, N4BP1, GPR37, PLEKHA4, OGFR, IRF9, SLC20A1, ETV7, UBA6, B3GALNT1, CIMAP1B, FAR1, SCG2, JADE2, MAMSTR, ABCD1, IFIT2, HERC5, DSP, ZKSCAN8P1, PDZD2, PLSCR1, LAMP3, IL15,
ZNFX1, LGI2, RPS3AP26, RHEBP1, ATP10A, PHF11, NAPA, PRKD2, MX1, RBCK1, OASL, TEX14, BICRA, GPD2, TLDC2, IFIH1, RNF19B, C17orf67, MDM4, RP11-274B21.12, KLRA1P, STAT1, PNPT1, DHX58, TAP1

Down-regulated or lower (250):
ABCB1, AC023283.1, AC083899.3, ACER2, ADCY6, ADGRL3, ADIPOR2, ADPRHL1, AGAP1, AJM1, AK9, AL022067.1, ANKH, ANO2, AP000304.12, AP5M1, ARB2A, ARHGAP45, ATF4, ATF6, ATG5, ATP2A3, ATP6V1B2, BAIAP2, BCL2,
BLCAP, BPNT1, BRI3BP, BSDC1, BTG2, BTRC, C1orf21, C1QL3, C1QTNF3, C22orf23, CADM2, CCDC117, CCDC85C, CCDC92, CDA, CDADC1, CDIP1, CEMIP2, CEP104, CH507-9B2.9, CHCHD7, CHKA, CHMP7, CKMT1B, CLDN12,
CLN8, CLSTN2, CNNM2, CNTN4, COA8, COL21A1, CPEB1, CPNE3, CREB5, CREBL2, CRK, CSF2RA, CTD-2192J16.17, DAGLB, DGCR2, DGKI, DLEU1, DLX3, DLX4, DNAJB1, DNAJC5, EDEM3, EHF, EIF1, ELOVL4,
ENDOV, ENOX2, ESRRG, EXD2, FAM135A, FAM89B, FHDC1, FKBP14, FNBP1, FOCAD, FOS, GABARAPL2, GARS1, GATA2, GLDN, GLYR1, GMCL1, GOT1, GPR107, GRB2, GTF2H1, GTF2IRD2B, GUCY1B1, GXYLT1, H2AC25,
HDAC5, HEATR5B, HPS1, HYCC2, IFT20, IPMK, JAGN1, JMJD6, KATNAL2, KCTD1, KDSR, KIAA2013, KIDINS220, KLF10, KRCC1, LMTK2, LRRC24, LYN, MACO1, MAP2K5, MAPKAP1, MBD5, MC1R, MED29, MEGF8,
MFAP3L, MIEN1, MINPP1, MKNK2, MOB3A, MON1B, MTMR6, MVK, MXD4, NDUFA8, NPIPA5, NR4A1, OCIAD1, PAPOLA, PATJ, PCBP3, PDXDC1, PDXP, PEDS1, PIGC, PIM3, PIN4, PIP5KL1, PKHD1L1, PKIB,
PLA2G15, PLAGL1, PLEKHM1, PLIN2, POFUT1, POU6F2, PPM1B, PPP4R3B, PPT2-EGFL8, PQBP1, PRKACB, PRKCZ, PTTG1IP, RAB30, RAB40C, RALBP1, RAP1GDS1, RETREG3, REXO2, REXO4, RNF10, RNF180, RNF185, RNF19A, RP11-196G11.1,
RP11-321N4.5, RP11-460N11.2, RP11-574F21.3, RP11-598P20.5, RP11-64K7.1, RPS6KA2, RPS6KL1, SAP30L, SCX, SENP2, SLC13A4, SLC25A1P5, SLC30A6, SLC30A9, SLC33A1, SLC38A2, SLC38A9, SLC44A1, SLC6A4, SLC9A9, SMIM3, SOS2, SP6, SPOCK3, SPRN,
SPTSSA, SRRD, STC2, STK38, SUPT6H, TBC1D10B, TBC1D16, TECPR2, TERF2IP, TEX261, TFAP2C, TFE3, TGOLN2, THEM6, TMED7-TICAM2, TMEM115, TMEM167A, TMEM217, TMEM87A, TMX2, TRAPPC5, TRIR, TTC17, TUSC2, TXNL4B,
UBE2W, UBE3C, UBR3, UNC5C, VPS39, VPS4B, WBP1L, WBP2, WDR37, WRNIP1, YIPF4, ZFYVE1, ZNF229, ZNF234, ZNF252P, ZNF271P, ZNF468, ZNF488, ZNF491, ZNF57, ZNF610, ZNF684, ZNF703, ZNF761, ZSWIM9
